Organism: Homo sapiens
Source: Harmonizome dataset Tahoe Therapeutics Tahoe 100M Perturbation Atlas
Set type: drug perturbation
Association: gene-drug perturbation associations by differential expression of gene following drug perturbation
Measurement: gene expression by RNA-seq

Increased expression (100):
- FNDC3B (fibronectin type III domain containing 3B)
- PALM2AKAP2 (PALM2 and AKAP2 fusion)
- MYH9 (myosin heavy chain 9)
- PICALM (phosphatidylinositol binding clathrin assembly protein)
- NUP58 (nucleoporin 58)
- NCEH1 (neutral cholesterol ester hydrolase 1)
- CEP250 (centrosomal protein 250)
- EEF2 (eukaryotic translation elongation factor 2)
- PKM (pyruvate kinase M1/2)
- FLNB (filamin B)
- PRRC2B (proline rich coiled-coil 2B)
- NUP153 (nucleoporin 153)
- APLP2 (amyloid beta precursor like protein 2)
- HIVEP2 (HIVEP zinc finger 2)
- ANKRD28 (ankyrin repeat domain 28)
- ERRFI1 (ERBB receptor feedback inhibitor 1)
- ITCH (itchy E3 ubiquitin protein ligase)
- XPO6 (exportin 6)
- DSCAM (DS cell adhesion molecule)
- PUM2 (pumilio RNA binding family member 2)
- NBAS (NBAS subunit of NRZ tethering complex)
- ATP13A3 (ATPase 13A3)
- PJA2 (praja ring finger ubiquitin ligase 2)
- FXR1 (FMR1 autosomal homolog 1)
- CD44 (CD44 molecule (IN blood group))
- RBM39 (RNA binding motif protein 39)
- TRIO (trio Rho guanine nucleotide exchange factor)
- UBC (ubiquitin C)
- MATR3 (matrin 3)
- TFG (trafficking from ER to golgi regulator)
- SPTBN1 (spectrin beta, non-erythrocytic 1)
- PLOD2 (procollagen-lysine,2-oxoglutarate 5-dioxygenase 2)
- HNRNPU (heterogeneous nuclear ribonucleoprotein U)
- AHNAK (AHNAK nucleoprotein)
- ABL1 (ABL proto-oncogene 1, non-receptor tyrosine kinase)
- ARRDC3 (arrestin domain containing 3)
- EIF4G2 (eukaryotic translation initiation factor 4 gamma 2)
- RPL23 (ribosomal protein L23)
- SMAD3 (SMAD family member 3)
- RPL3 (ribosomal protein L3)
- RNF145 (ring finger protein 145)
- MAP4K5 (mitogen-activated protein kinase kinase kinase kinase 5)
- CLTC (clathrin heavy chain)
- ZC3H11A (zinc finger CCCH-type containing 11A)
- CRIM1 (cysteine rich transmembrane BMP regulator 1)
- KPNA1 (karyopherin subunit alpha 1)
- LUC7L2 (LUC7 like 2, pre-mRNA splicing factor)
- ITGA2 (integrin subunit alpha 2)
- SEC23A (SEC23 homolog A, COPII component)
- SRRM2 (serine/arginine repetitive matrix 2)
- ITGB1 (integrin subunit beta 1)
- TRIP12 (thyroid hormone receptor interactor 12)
- MSN (moesin)
- HNRNPH1 (heterogeneous nuclear ribonucleoprotein H1)
- ANGPTL4 (angiopoietin like 4)
- STT3B (STT3 oligosaccharyltransferase complex catalytic subunit B)
- WAC (WW domain containing adaptor with coiled-coil)
- UBP1 (upstream binding protein 1)
- G3BP1 (G3BP stress granule assembly factor 1)
- CASC3 (CASC3 exon junction complex subunit)
- ACER3 (alkaline ceramidase 3)
- CALU (calumenin)
- SYNCRIP (synaptotagmin binding cytoplasmic RNA interacting protein)
- NIBAN2 (niban apoptosis regulator 2)
- PPP2R5E (protein phosphatase 2 regulatory subunit B'epsilon)
- TFRC (transferrin receptor)
- YAP1 (Yes1 associated transcriptional regulator)
- HSPA8 (heat shock protein family A (Hsp70) member 8)
- AHCTF1 (AT-hook containing transcription factor 1)
- SOD2 (superoxide dismutase 2)
- NHSL1 (NHS like 1)
- RANBP2 (RAN binding protein 2)
- SETD5 (SET domain containing 5)
- SLC2A3 (solute carrier family 2 member 3)
- LMAN1 (lectin, mannose binding 1)
- KLC1 (kinesin light chain 1)
- SUPT3H (SPT3 homolog, SAGA and STAGA complex component)
- RNASE1 (ribonuclease A family member 1, pancreatic)
- CCDC88A (coiled-coil and HOOK domain protein 88A)
- ZFAND3 (zinc finger AN1-type containing 3)
- RTN4 (reticulon 4)
- MACF1 (microtubule actin crosslinking factor 1)
- CUL4B (cullin 4B)
- PHF20 (PHD finger protein 20)
- UBE2E1 (ubiquitin conjugating enzyme E2 E1)
- HSP90AA1 (heat shock protein 90 alpha family class A member 1)
- PTPN11 (protein tyrosine phosphatase non-receptor type 11)
- CAPRIN2 (caprin family member 2)
- KIF23 (kinesin family member 23)
- KLF7 (KLF transcription factor 7)
- ANKRD11 (ankyrin repeat domain 11)
- NEDD4L (NEDD4 like E3 ubiquitin protein ligase)
- LMNB1 (lamin B1)
- CEP70 (centrosomal protein 70)
- MPHOSPH9 (M-phase phosphoprotein 9)
- ADAM17 (ADAM metallopeptidase domain 17)
- CKAP5 (cytoskeleton associated protein 5)
- KIF5B (kinesin family member 5B)
- DGKD (diacylglycerol kinase delta)
- TPM4 (tropomyosin 4)

Decreased expression (100):
VIM, TPT1, GAPDH, RPLP1, TMSB10, SQSTM1, ASH1L, HMGA2, ANXA1, GNAS, RPL12, RPS23, ENO1, PNRC1, RPL35A, AP2B1, EGR1, AKAP9, IER3, CNOT2, EIF1, CD55, POLR2A, CALM2, RPS8,
MYO9A, CXCL8, RPL31, NFKBIA, SVIL, TAS2R14, C6orf62, RPL11, AP3B1, IFITM3, RBPJ, HSP90B1, SH3KBP1, RPLP0, ZBTB20, BPTF, N4BP2L2, TAF1D, USP34, JMJD1C, TAX1BP1, STK4, MT2A, MAP3K20, ABL2,
NIPBL, RPL36, PCNX4, MAP1B, GBE1, GPC6, TBL1XR1, FNDC3A, HDAC9, CREBBP, BICD1, RPL37, RPS29, TOR1AIP2, KDM5B, SLC38A2, UBE3C, S100A10, NSD2, ITGA5, RPL19, PFN1, FNIP1, TOP1, RPL37A,
GLG1, RPL34, RPS6, DCAF7, BDP1, FOS, ATG7, FTL, FBXL7, RPS14, ASAP1, TBCA, RBM26, TP53, TOM1L2, RAB7A, MORF4L2, DEK, ARIH1, ZC3H6, TEAD1, EIF4A1, TNRC6B, HLA-B, CCAR1

Set: Imiquimod (hydrochloride)_SW 1271
Imiquimod (hydrochloride) perturbation in SW 1271 cell line (Tahoe Therapeutics)
